Organism: Homo sapiens
Source: Harmonizome dataset LINCS L1000 CMAP Signatures of Differentially Expressed Genes for Small Molecules
Set type: small molecule perturbation
Association: gene-small molecule associations by differential expression of gene following small molecule perturbation
Measurement: gene expression by L1000 assay

Increased expression (72):
MAOA, ESR1, IL13RA2, IGL, STXBP6, STOM, H2BC12, EAPP, MAB21L1, 1060P11.3, GPNMB, CTSV, P4HA2, ZMAT3, H2AC6, PIP, TOB1, DST, NTRK2, IFIT1, PRUNE2, IFI27, ANK3, HMOX1, SLC67A1,
RPS27L, SIDT2, HPGD, PDGFC, FOSB, DNAJB2, JCHAIN, TRIM22, SELENOP, NPDC1, PNMA8A, SYBU, PLCB4, CDKN1A, MTUS1, PLEKHM1, FDXR, IFIT3, ATF3, SCNN1A, MAGEA3, IGKC, SCGB2A2, DDB2, H2BC12L,
MANSC1, CXCL14, ADD3, CD55, RORA, IER5, ITFG1, MX1, ISG15, KRT23, STS, ATP6V0E2, GDF15, CAV1, MEF2C, PDCD4, IFI6, CCNA1, PERP, IL1B, SPTSSA, SCGB1D2

Decreased expression (40):
ABCC5, ALDH1A3, AURKA, AURKB, BIRC5, C7, CCNA2, CCNF, CD24, CDC20, CHST2, DENND2D, DLGAP5, EFEMP1, EIF5, ENC1, FXYD2, FZD7, GALNT14, GPER1, IL1R1, KIF14, KIF20A, KRT13, MAL,
MAP7, MKI67, MLLT11, NEK2, PDGFRA, PIMREG, POLE2, PSRC1, S100A8, S100A9, SLC37A4, SPRR3, TMSB15A, TRIB2, ZNF22

Set: BRD-K93788137_PF-431396_A375_24_h_3.33_um
